# BST2

Organism: Homo sapiens
Source: Harmonizome dataset CM4AI KOLF21J CRISPRi Gene Perturbation Atlas
Set type: gene perturbation
Association: gene-gene perturbation associations by differential expression of gene A following perturbation of gene B
Measurement: gene expression by RNA-seq

bone marrow stromal cell antigen 2. Bone marrow stromal cells are involved in the growth and development of B-cells. The specific function of the protein encoded by the bone marrow stromal cell antigen 2 is undetermined; however, this protein may play a role in pre-B-cell growth and in rheumatoid arthritis. [provided by RefSeq, Jul 2008] (NCBI Entrez Gene Database, 684)

Increased expression (234):
PLAG1, CELF3, SMIM31, NOTCH2NLB, IL19, PDE6A, CLRN1, KHDC3L, DEFB108B, RAB36, OR9H1, TMEM235, TPPP, SAMD11, KCNT1, CFHR3, VWA3A, C11orf86, MYO1A, SNAI2, XCL2, ATP1B4, RSPO3, HES7, PAX9,
SOX18, PGBDF, SYNPO2L, DDN, ARMCX5-GPRASP2, AADACL4, MYL10, DSG3, SSTR5, DIRAS3, VSX1, ADH6, TRPC5OS, MPO, PDF, RNF133, SIM1, BDNF, IL2RA, PSCA, TNFSF10, MFAP5, TMPRSS6, ANO3, PDC,
TRPV5, GUCY2F, RSPH4A, MYH3, PKP1, ALG10B, ROPN1, PTGDR2, MOV10L1, CFAP99, SOAT2, PCDHA2, DDX43, ISM2, CLEC3B, DAO, OR8D4, STK25, C1QTNF9, SCN7A, TBX5, PABPC1L2B, PLEK2, LRIT3, FCGR2B,
KLF17, HBA2, VWA5B2, KHDC1L, SDR9C7, IGFL2, IGFL3, VCX3A, OR51A7, ZEB2, TREM2, NR1H4, SOX1, ACR, ATP6V1B1, KLHL35, PDILT, COL19A1, WDR93, SIX2, CD6, WNT3A, AKR1B15, AKNAD1, SLC6A12,
CLEC4D, H3C14, ODF4, SMPX, GNG5B, CHI3L2, CYP1A1, PKHD1L1, NR2C2AP, CABCOCO1, CFAP299, OR56A4, CST4, SYNE3, ADGRA1, BTNL2, AQP9, KISS1, PPP1R14D, TYR, REG1A, GAS2L1, CLEC18A, DRC1, SLC18A1,
GOLGA8S, UPK1B, LOC124901449, C1orf105, WASL-DT, EGR2, ZFP92, TEX15, PTPN20, ITGB2, PRRT1B, SYNGR4, MAP3K4-AS1, CMTM5, KCNK4, JAML, GRAP2, GRAPL, HTD2, OR10G4, SGCA, TTC36, SLX1A, CFAP65, MMP12,
KCNK15, RNASE9, CEACAM21, FXYD5, CD33, LOXL4, ERAP2, MS4A12, GCM2, TMPRSS15, FNDC9, RPA4, MRPL42, GABRE, MSANTD5, HSPB9, CHRNB3, KLF2, GPRASP3, TBC1D28, PRRX1, MYH7, SLC22A7, POU3F2, SLITRK6,
CHRM4, APOL1, MNX1, XIRP2, PARD3, CCDC121, COCH, AAMDC, TBC1D22B, MOCS3, PISD, ZNF71, ZFP37, PHF7, SCN2B, APBB1IP, CHST5, CTF1, ABCA9, ETV2, TRPV3, ALDH16A1, FBXL18, PFN2, NDUFA10,
KLHL14, ZSCAN2, SNX19, CDCP2, TNFSF4, GLS, PEAK1, APOBEC3F, CA13, GPCPD1, MTARC1, TOX, AMDHD1, RALGAPA1, GATAD2B, PSMC4, DCAF1, TEP1, CCDC12, ASAP2, FXR1, RTKN2, PLXNA4, ZFAND1, CBLB,
ARNT, SPC24, RIMKLA, LRFN3, ACADSB, MRPS18C, ZNF600, SLC38A5, PPA1

Decreased expression (104):
HES3, SOWAHD, UNC5CL, MDGA1, SLC37A4, MATCAP2, MPZ, PBRM1, CATSPERD, GTF2A1L, SPI1, ARHGDIG, APOBEC3G, LCN12, CCDC83, NOXO1, OR10AG1, MSX1, RBM34, GPRC5A, GALNT5, RPL3L, ZDHHC11B, PPP1R27, TMEM151A,
GPR150, DND1, RTL9, MS4A4E, ZNF497, NTN5, RUSC1, ABCG5, GPR52, CLDN18, PRPF39, SLC46A2, TUBB8, ADRA2B, MYL11, SBK2, SMIM38, TECTA, NWD1, SYCP2, CASTOR1, CLHC1, XIAP, CTNND2, TMEM253,
MZT2A, TRAPPC10, CDK14, SRBD1, ERCC8, RTL10, GNL2, ZDHHC20, ZYX, ADRA1D, NALCN, SHD, SYF2, CIART, UBE2O, AAK1, RELT, C3orf70, APOA1, GPR87, HYAL1, THAP7, FAM3B, NOVA2, FADS2,
SUOX, KCNH8, TTC8, TGFB3, SLC26A11, IL6ST, CATSPERG, CPN1, LIFR, PABIR1, NKIRAS1, DDX46, SIN3A, PP2D1, EAF1, CD247, PRRC2C, PRR15, FBXO42, CELF2, FSTL1, CRK, MAST1, PSD4, CCT3,
RAB29, ARID3B, GPR27, SLC35B3
